CPC009 HCC515 6H-trichostatin a-10.0
Homo sapiens, Enrichr library LINCS L1000 Chem Pert

Set type: genes differentially expressed after treatment with a drug or compound
Resource: https://clue.io/

Up-regulated or higher (120):
ACKR4, ADAMTS2, AGBL5, AKAP8L, AKAP9, ALAD, ALDH7A1, ALG8, ANGEL2, ANKRA2, AP1S1, AP1S2, APBA1, APBB2, APOE, ARHGAP28, ARIH1, ARL4D, ARPP19, ATN1, ATP2B2, ATP2C2, B4GALT4, BAP1, BAX,
BBIP1, BCL6, BMP10, BMP15, BNIP3, BRCA2, BSPRY, C1orf35, C2orf72, C6orf120, CA12, CA5BP1, CACNB2, CAPRIN1, CCDC144A, CCKBR, CCNA1, CCNA2, CCND2, CD1B, CD44, CDKN2A, CDS2, CDYL, CEACAM3,
CHRDL1, CLDN15, CNNM3, COCH, COL11A2, COL1A1, COPZ2, CPNE6, CPOX, CREM, CTBP1, CTNNA1, CUL3, CYP51A1, DAPK1, DHRS7, DNAH3, DNAJB1, DRP2, DSG2, DST, ELOC, ESRRA, ETAA1, EXOG,
F7, FAM182B, FBXO24, FOSL2, GADD45A, GNAQ, GOLGA1, GRN, GYPA, HELLS, HERC6, HES1, HSPH1, IGHM, ISOC1, ITGA7, ITGB4, KANSL1L, KLHL21, KLHL35, MAP2K5, MAP3K4, MELK, MEST, MLLT11,
NAXD, NPY, NREP, P4HTM, PAGR1, PHGDH, PIK3R3, PIMREG, PLS1, PROS1, PSEN1, PTPN6, RADX, SORBS1, TAF7L, TEDC2, TJP1, TMEM97, ZNF451, ZNF586

Down-regulated or lower (99):
NUSAP1, DCAF11, TRIO, APOA1, ARL3, TP53BP1, CASP3, SGF29, HFE, MST1R, COA1, DAXX, ABHD2, GATA3, DMAC2L, APOBEC3G, ZNF232, LAMB4, ARHGAP25, PRL, ATP6V0C, ERAP1, CEP43, DDX3X, ZBTB35,
TBC1D1, DNASE2, DNASE1L1, APOBEC1, OR10J1, PRDX6, CDKN1C, AP1M2, MYO1F, H3C8, PIGV, ABCF2, STAT5B, TMEM267, DPH5, FAM120A, SLF2, MTCL1, GAS2, METRN, BHLHE40, RFC2, DNAH9, ASGR1, CLN3,
FHL1, CTNND1, PPP1R14B, DPYSL4, JMJD6, JPT2, FAM149B1, MIF, CHD7, COMT, CLN5, FBLN1, CISD1, PHKB, PREPL, PCLAF, IMPG1, BIN1, B3GALT1, CYP2A7P1, XBP1, CLCNKB, SH3BP5, L1CAM, GRIA3,
DNAJC4, EMC7, PCM1, OR7C1, INVS, YRDC, LINC00574, RRN3, ASMT, GPR137, CAPN1, SMNDC1, IPO7, ADGRE3, CUL9, TUBB6, ATXN1, CYTH1, CASP10, AHNAK, ZNF365, ASAP2, CACNA1I, KNG1
